# ST-014147

Organism: Homo sapiens
Source: Harmonizome dataset LINCS L1000 CMAP Chemical Perturbation Consensus Signatures
Set type: small molecule perturbation
Association: gene-small molecule associations by differential expression of gene following small molecule perturbation
Measurement: gene expression by L1000 assay

Increased expression (1):
RPS4Y1
